Organism: Homo sapiens
Source: Harmonizome dataset Carcinogenome Chemical Perturbation Carcinogenicity Signatures
Set type: small molecule perturbation
Association: gene-small molecule perturbation associations by differential expression of gene following small molecule perturbation
Measurement: gene expression by L1000 assay

Increased expression (95):
- ABHD4 (abhydrolase domain containing 4, N-acyl phospholipase B)
- TXNRD1 (thioredoxin reductase 1)
- CBR1 (carbonyl reductase 1)
- CDPF1 (cysteine rich DPF motif domain containing 1)
- EGR1 (early growth response 1)
- SLC35F2 (solute carrier family 35 member F2)
- INPP1 (inositol polyphosphate-1-phosphatase)
- CIAO3 (cytosolic iron-sulfur assembly component 3)
- KEAP1 (kelch like ECH associated protein 1)
- FOSL1 (FOS like 1, AP-1 transcription factor subunit)
- ASCC3 (activating signal cointegrator 1 complex subunit 3)
- CNPY3 (canopy FGF signaling regulator 3)
- LSR (lipolysis stimulated lipoprotein receptor)
- H2BC12 (H2B clustered histone 12)
- TBPL1 (TATA-box binding protein like 1)
- TRIB1 (tribbles pseudokinase 1)
- DNAJB2 (DnaJ heat shock protein family (Hsp40) member B2)
- ABCC5 (ATP binding cassette subfamily C member 5)
- MAP7 (microtubule associated protein 7)
- IER3 (immediate early response 3)
- MCOLN1 (mucolipin TRP cation channel 1)
- POLD4 (DNA polymerase delta 4, accessory subunit)
- ALAS1 (5'-aminolevulinate synthase 1)
- KLHL21 (kelch like family member 21)
- MYC (MYC proto-oncogene, bHLH transcription factor)
- SQSTM1 (sequestosome 1)
- SMAD3 (SMAD family member 3)
- HERC6 (HECT and RLD domain containing E3 ubiquitin protein ligase family member 6)
- TOMM34 (translocase of outer mitochondrial membrane 34)
- TIMP2 (TIMP metallopeptidase inhibitor 2)
- LRP10 (LDL receptor related protein 10)
- NLRP2B (NLR family pyrin domain containing 2B)
- DPH2 (diphthamide biosynthesis 2)
- DNTTIP2 (deoxynucleotidyltransferase terminal interacting protein 2)
- CAB39 (calcium binding protein 39)
- TEX10 (testis expressed 10)
- DFFA (DNA fragmentation factor subunit alpha)
- GNPDA1 (glucosamine-6-phosphate deaminase 1)
- NUDT9 (nudix hydrolase 9)
- IL4R (interleukin 4 receptor)
- TERF2IP (TERF2 interacting protein)
- PEX11A (peroxisomal biogenesis factor 11 alpha)
- RXYLT1 (ribitol xylosyltransferase 1)
- CCND3 (cyclin D3)
- CXCL2 (C-X-C motif chemokine ligand 2)
- FOS (Fos proto-oncogene, AP-1 transcription factor subunit)
- FBXL12 (F-box and leucine rich repeat protein 12)
- DNM1L (dynamin 1L)
- ADGRE5 (adhesion G protein-coupled receptor E5)
- IER2 (immediate early response 2)
- P4HA2 (prolyl 4-hydroxylase subunit alpha 2)
- KCTD5 (potassium channel tetramerization domain containing 5)
- BAD (BCL2 associated agonist of cell death)
- RPP38 (ribonuclease P/MRP subunit p38)
- FPGS (folylpolyglutamate synthase)
- JADE2 (jade family PHD finger 2)
- RNASE7 (ribonuclease A family member 7)
- TUBB6 (tubulin beta 6 class V)
- LSG1 (large 60S subunit nuclear export GTPase 1)
- RALB (RAS like proto-oncogene B)
- LRRC41 (leucine rich repeat containing 41)
- DUSP6 (dual specificity phosphatase 6)
- TICAM1 (TIR domain containing adaptor molecule 1)
- PPARG (peroxisome proliferator activated receptor gamma)
- ABCF3 (ATP binding cassette subfamily F member 3)
- CLPX (caseinolytic mitochondrial matrix peptidase chaperone subunit X)
- RAP1GAP (RAP1 GTPase activating protein)
- ICAM1 (intercellular adhesion molecule 1)
- SHC1 (SHC adaptor protein 1)
- ECD (ecdysoneless cell cycle regulator)
- SCPEP1 (serine carboxypeptidase 1)
- PFDN1 (prefoldin subunit 1)
- ATG4A (autophagy related 4A cysteine peptidase)
- MAPKAPK2 (MAPK activated protein kinase 2)
- NR0B1 (nuclear receptor subfamily 0 group B member 1)
- PNKP (polynucleotide kinase 3'-phosphatase)
- GLRX (glutaredoxin)
- FDX1 (ferredoxin 1)
- MRPS22 (mitochondrial ribosomal protein S22)
- SRC (SRC proto-oncogene, non-receptor tyrosine kinase)
- TP53BP2 (tumor protein p53 binding protein 2)
- DIPK1A (divergent protein kinase domain 1A)
- IGF2R (insulin like growth factor 2 receptor)
- SP140 (SP140 nuclear body protein)
- CD2 (CD2 molecule)
- MKLN1 (muskelin 1)
- ABHD2 (abhydrolase domain containing 2, acylglycerol lipase)
- RHOG (ras homolog family member G)
- ADO (2-aminoethanethiol dioxygenase)
- SPSB1 (splA/ryanodine receptor domain and SOCS box containing 1)
- MAP7D1 (MAP7 domain containing 1)
- CAVIN1 (caveolae associated protein 1)
- ATP11B (ATPase phospholipid transporting 11B (putative))
- ABL1 (ABL proto-oncogene 1, non-receptor tyrosine kinase)
- DHX29 (DExH-box helicase 29)

Decreased expression (136):
FGFR4, PCNA, PCCB, RPS4Y1, HERPUD1, CDC20, C2CD5, HMGCS1, TCTN1, HMGCR, KLHDC2, MELK, CDKN1B, CDK1, SLC7A5, USP6NL, TLR4, PEG10, PAFAH1B3, PLEKHJ1, NUP85, MYBL2, SOAT2, BUB1B, SUV39H1,
DCK, PSRC1, AURKB, TRIB3, ACAA1, PYCR1, COG2, CRELD2, CCNA2, CPSF4, TOP2A, PGM1, PLCB3, HMGA2, FDFT1, TSEN2, HADH, POLE2, HAT1, STMN1, AMDHD2, IARS2, EPB41L2, AKR7A2, ALDOC,
ERBB2, ASF1B, B4GAT1, RFC2, DDIT4, LBR, KIF15, TCFL5, IDH1, GINS1, PXMP2, UBE2C, LOC102724560, SYNE2, GMNN, LRIG1, KIFC1, NIPSNAP1, TRAIP, CDC45, KIF11, S100A4, RHOBTB1, FARP1, TLE1,
ENOPH1, YKT6, CNDP2, SLC2A9, MIS18A, PLK1, NSMCE4A, UBE2L6, VAV3, SQLE, CLIC4, MTERF3, CDC25B, CDT1, DNMT3B, DAG1, ASGR1, GNAS, ADGRB2, TCEA2, CHEK2, SLC2A6, EIF4ENIF1, NT5DC2, MYO10,
TERT, MSMO1, ZW10, AMBP, GDF7, PSME1, POLD1, LYZ, HSD17B7, NUCB2, LMNB1, TOPBP1, DTL, GFOD1, GINS2, PYGL, RAB15, PCK2, IGFBP2, PIMREG, CX3CL1, MSH6, INPP5A, FBXO5, ACVR2B,
ERBB3, SLC2A10, TRIP13, CSNK1E, RAB4A, CETN2, MAD2L1, COL1A2, CBR4, FHL2, RPS5

Gene list: CRCGN014_HEPG2_24H:I14
sulforaphane 19.97 um perturbation at 24 h in HEPG2 (Carcinogenome)
